Organism: Homo sapiens
Source: Enrichr library LINCS L1000 Chem Pert
Set type: genes differentially expressed after treatment with a drug or compound
Resource: https://clue.io/

Up-regulated or higher (26):
ZNHIT6, ZNF783, XK, PPP2R5D, IL17RC, CLCNKB, L1CAM, NCR3, KCNK5, MAP2K2, FPGS, MEIS3P1, JAG1, ETF1, NBR1, TM4SF1, AAGAB, FTSJ1, DDX31, ZNF79, KLK13, ZNHIT2, ZNF787, HTR3A, ZNHIT3,
MTMR7

Down-regulated or lower (7):
ASMT ATP6V0A2 CALM1 CLN5 CNTNAP1 DRD1 MROH9

Gene list: CPC020 MCF7 24H-BRD-A04308630-10.0
